# BLOC1S1

Organism: Homo sapiens
Source: CM4AI KOLF21J CRISPRi Gene Perturbation Atlas, Harmonizome

Up-regulated genes (227):
CYB5D1, GABRR2, SPOCK2, ATP1A4, MYL10, CD68, AGBL4, ABCC11, RILP, CSTA, OR2L2, S100A2, CCDC17, ZAP70, CEACAM20, KLC3, TRIM32, TCP11X2, GPR37L1, EPPIN, TOR1AIP2, PCYT1A, PRSS33, S100A1, IRAG2,
POC1B-DUSP6, CD300LF, CRYAA, HORMAD1, PCDHGB1, TACR2, ZAR1L, GJA4, C10orf67, TNXB, ABCA10, TARBP1, CCNQ, TMEM191B, ERV3-1, GNMT, ECHDC1, CHTF8, TRIM55, PWWP2B, PDE5A, BANP, BUB1B, SIAH3, VNN1,
TCF20, SUN3, METTL13, EDN3, GLIPR1L2, STRC, NUDT13, TTLL13, ZC3HC1, AQP5, ZNF436, PLG, GET4, EPGN, UBR2, THUMPD3, WTAP, HTR4, SOHLH2, ANXA1, GPR22, DPP7, TMTC1, ALDH1A2, GALNT15,
H3C13, CLDN9, EBF3, OR56B1, ERICH4, DLK1, GOLGA6L4, ITGB7, RDH16, MAF1, YPEL1, PPP1R3G, TEX13C, MAGEA2B, TMEM268, OR13G1, LRRC56, TBC1D32, TNR, TDRD3, EDN2, LRRC53, MAGEB17, ARL5B, CARNS1,
GMIP, GLCCI1, CCR4, ZNF555, FAM181B, LYLDT1, ANKRD30B, CT55, MEIS2, PNMA5, GDA, CPA4, SLC38A8, NR1I3, P2RY6, ZNF703, C20orf144, SPINK9, TRPV3, ZNF761, CEACAM3, PFKFB1, HBD, KIF1C, BRDT,
ASCL2, CFHR4, H3C14, RSL1D1, TRMT6, DLG5, SNX8, ACOX2, NMNAT3, RHCG, SLC22A14, SAA1, SYT4, OR4D9, MAJIN, ADPGK, ZEB2, C20orf202, SFTA2, METAP1, TNFSF15, POM121L2, OR6J1, C11orf97, GATA1,
RAPSN, SCN1B, SMARCA1, CLCA1, RAC3, CBLIF, POTEF, CHAT, AIPL1, PPBP, EIF4E1B, HUS1B, TMEM88, PATE3, CCN4, SLC35G6, FRMPD2, SYNGR4, MYOM2, GREM1, RAD17, NCF1, COL11A2, GLYATL1B, C4orf17,
PSMD10, HCLS1, IL1A, TNFRSF19, SP5, CYP26A1, CLRN2, ZNF554, NPHP4, LY86, CCR3, SLC6A18, MSANTD5, FZD1, LRRTM2, LRRC24, TRIM29, HELLS, CTC1, NRROS, FYB1, CEACAM8, AMER2, SOWAHD, CIMIP2A,
RSPH6A, TMPRSS11F, SKOR2, ZC3H11B, DNAAF6, TMEM235, MINDY4B, SLC30A2, ERMN, RGPD3, STPG3, NMBR, SLCO4C1, CALCRL, MARCOL, C1QTNF1, FAM185A, PMP2, MS4A5, SLC23A3, MT1A, C6orf62, CFAP299, BTBD16, SPATA9,
ITGAL, MLN
